Set: S(-)-Carbidopa-1200 mg/kg in CMC-Rat-Brain-5d
Species: Rattus norvegicus
Database: Enrichr library DrugMatrix
Set type: genes differentially expressed in rat or human cells and tissues after a compound
Resource: https://ntp.niehs.nih.gov/drugmatrix/

Up-regulated or higher (324):
Abcb10, Abhd6, Abi1, Acaa2, Actr10, Add3, Adipor2, Auh, Aifm3, Akr1a1, Alas1, Alkbh3, Ankmy2, Ankrd10, Apeh, Apoc1, Apoo, Araf, Arf4, Astn1, Atp5f1c, Atp5mc1, Atp5mc2, Atp6v1c1, Atrx,
Baat, Bcap31, Bcas1, Bmpr2, Bok, Bri3, Bsg, Btf3, C10h17orf58, C1qbp, C1qtnf5, Ca2, Cadm3, Calm2, Capn15, Cavin3, Cbln1, Ccdc12, Ccdc136, Ccn3, Ccz1, Cdc42, Cdc42bpb, Cdc50a, Cdipt,
Cert1, Cggbp1, Chst10, Cisd2, Clta, Clu, Cnot7, Cnrip1, Col9a2, Commd8, Copb2, Cops9, Cox7a2l, Cplx2, Cryzl1, Cs, Cstb, Ctnnal1, Cxxc5, Cycs, Dab2ip, Dbndd2, Dcaf5, Ddi2, Ddx1,
Ddx24, Ddx6, Dgkg, Dhrs7, Dnaaf9, Dnaja2, Dpp7, Dync1i1, Echdc2, Ecpas, Ednrb, Eif2ak1, Eif2s1, Eif2s2, Eif3g, Eif4a1, Eif5, Fabp7, Fam98b, Fbxw11, Fcf1, Fgfr2, Fn3k, Fth1, Fundc1,
Gal, Galnt2, Gbe1, Gdi2, Glod5, Gnao1, Gnb1, Golga7, Gpatch8, Gpcpd1, Gpx8, Grin2c, Grm3, Gsk3b, Gstm1, Gstt3, Hdgfl2, Heatr5b, Hmgn1, Hmgn3, Hnrnpk, Hopx, Hpcal1, Hprt1, Hrg,
Hspe1, Ibsp, Iftap, Igfbp5, Il16, Irf2bpl, Itga7, Kcnc2, Kgd4, Klc1, Klf7, Kmt2b, Krabd3, Lage3, Lbhd2, Lenep, Lman1, LOC494529, Lrp6, Lsm5, Ly6h, Ly86, Maf1, Map3k12, Marchf6,
Marcksl1, Med1, Mef2a, Meg3, Mllt3, Mmp2, Mrfap1, Mrpl43, Mrps24, Mrps31, Mrps35, Msi2, Mt3, Mvk, Naa60, Naaa, Nap1l4, Napa, Nat9, Ndufa5, Ndufaf8, Ndufb10, Ndufb11, Ndufb8, Ndufs7,
Negr1, Nek9, Nfib, Cbfb, Ngdn, Ngrn, Nlgn2, Nop53, Npm1, Nrbp2, Nrep, Nsmf, Oxsr1, Pabir1, Pacc1, Palm2akap2, Pan3, Pcgf2, Pde4dip, Pde6d, Pdpk1, Pecr, Penk, Phpt1, Pias1,
Pklr, Plaa, Plekha1, Plpp3, Pnpla2, Polr2c, Popdc2, Ppa1, Ppp2cb, Prap1, Prps1, Prpsap2, Psma1, Psma4, Psma5, Psmb3, Psmb7, Psmc2, Psmc4, Psmd13, Ptp4a3, Ptpn11, Purg, Rab11b, Rab2b,
Rab3a, Rac1, Raly, Rbm10, Rfx7, RGD1561181, RGD1563521, Rgs2, Rheb, Rhog, Rnase4, Rnasek, Rnf7, Rpl10, Rpl10a, Rpl12, Rpl39, Rpp30, Rps11, Rps15, Rps3a, Rps6, Rpsa, RT1-DMa, S100g,
Scg5, Scoc, Scp2, Sdhb, Selenof, Sema6a, Serbp1, Sert1, Shank3, Siral2, Skic8, Slc39a8, Slc48a1, Slc4a4, Slu7, Smad5, Smim48, Snrnp27, Snw1, Sparc, Spsb1, Srrm2, Srsf11, Ssr2, Stat3,
Stmn1, Stmn3, Sub1, Dst, Swi5, Syt4, Tacr1, Taf5l1, Tbce, Tceal9, Tff3, Tfg, Timp4, Tle5, Tmem200c, Tmem256, Tmem50b, Tmem80, Tmpo, Tob2, Tomm22, Tpd52l1, Trappc1, Trappc2, Trappc2l,
Trappc5, Tsc22d4, Ttc28, Txn1, Ube2b, Ube2j2, Use1, Uso1, Usp1, Usp20, Vegfa, Vmp1, Vps18, Vps25, Vps29, Vps51, Wbp2, Wdfy1, Wdr18, Ypel3, Zbtb7a, Zeb1, Zfp462, Zp3

Down-regulated or lower (276):
Abca2, Abcb6, Acadvl, Acsl3, Acta2, Adam10, Adprs, Akt1, Aldoc, Anapc5, Ank2, Ap2m1, Apoe, Aqp4, Arf5, Arl2bp, Arl6ip5, Arl8a, Arpp21, Asxl1, Atp13a2, Atp1a3, Atp1b1, Atp5mc3, Atp5mf,
Atp6ap2, Atp6v0b, Atp6v1a, Atrnl1, Baiap2, Bcan, Bex3, Bhlhe41, Bltp1, Bpnt1, Btbd1, Btbd2, Bzw1, C17h6orf62-ps1, C1qtnf4, C9h2orf69, Cabp1, Calm3, Camk2g, Camk2n1, Camta2, Cand1, Canx, Cbx6, Ccni,
Cdip1, Cfl1, Chpf, Cldn11, Cldnd1, Cltc, Coa5, Copa, Copg1, Cops6, Cox7b, Crym, Cspg5, Ctbp1, Ctsd, Cx3cl1, Cyp51, Dapk1, Ddc, Ddn, Ddx50, Dkk3, Dock9, Dstn, Dusp2,
Dynll1, Elavl3, Emc10, Entrep3, Epn2, Etnk1, Fads1, Fasn, Fbxo2, Fbxo9, Fem1b, Fez1, Fos, G3bp2, Gabbr1, Gabrb2, Gdf1, Gja1, Glul, Gnai1, Gnpat, Gpm6a, Gpm6b, Gpr37l1, Gria2,
Grik5, Grin1, Grk2, Gsta2, Hand1, Hfe, Higd2a, Hk1, Hmgcs1, Hnrnpm, Hpca, Hspa5, Hspa8, Ilk, Impact, Inpp5j, Ipo13, Irak1, Itm2c, L3mbtl2, Lamp1, Large1, Ldha, Lin7b, LOC690109,
Lrp1, Lrpprc, Lrrc4b, Lypla2, Man2c1, Map1a, Map1b, Mapk8ip1, Mapt, Mast3, Mbp, Mobp, Mrps5, Mtarc2, Mtmr6, Mtpn, Mtus1, Mxd4, Mycbp2, Myh9, Ncald, Ncdn, Ndrg4, Ndufs2, Nefm,
Nfe2l1, Nisch, Nme1, Nme2, Nnat, Nptn, Nptxr, Nrcam, Pafah1b1, Pcsk1n, Pdia3, Pfdn2, Pfkm, Pgam1, Pgls, Phyhip, Pip4k2a, Pitpna, Plcg1, Plec, Plekhb1, Plekhb2, Ppm1b, Ppp1r9b, Ppp2ca,
Ppp3ca, Ppp3cb, Ppp3r1, Prcc, Prelid1, Prepl, Prex1, Prickle1, Prkag2, Prkar1a, Prph, Prrt1, Psmc5, Psmd11, Psmd2, Ptdss1, Ptgds, Plp1, Ptpra, Pts, Rab6a, Rab6b, Rack1, Rapgef4, Rbm4b,
RGD1565157, Rgs8, Rnf10, Rnf187, Rnf26, Rock2, Rpl6, Rps19, Rps8, S100a16, Samm50, Scamp1, Scn1b, Sdcbp, Selenow, Setd3, Sgta, Slc12a2, Slc12a5, Slc17a7, Slc25a36, Slc25a4, Slc30a9, Slc38a2, Slc6a1,
Slc6a18, Slc9a6, Smap2, Snap91, Sncb, Sort1, Sparcl1, Spcs3, Spetex2gl1, Spns1, Sst, St3gal5, Stag1, Stx1b, Suclg1, Sugp2, Sult4a1, Supt16h, Synj1, Tcf4, Tcp1, Thada, Thap12, Thpol1, Thra,
Tmbim6, Tmed7, Tmem151a, Tprg1l, Tpt1, Trim27, Trim3, Trim35, Tsc2, Tuba1b, Tubb4b, Tubb5, Tyro3, Ubl3, Ubqln1, Uchl1, Uqcrh, Vdac2, Wdr13, Wsb2, Yipf5, Ywhag, Ywhah, Zfp638, Zmiz2,
Zwint
